# Genes Down-Regulated In Genes Changed In Fragile X Syndrome iPSCs Vs Fibroblasts GSE21348

Organism: Homo sapiens
Source: Enrichr library HDSigDB Human 2021
Set type: gene signatures collected for Huntington's disease research
Resource: https://www.hdinhd.org/

Genes (1294):
AAK1, ABCA2, ABCA6, ABHD2, ABI3BP, ABLIM3, ABTB1, ACBD3, ACOX2, ACOX3, ACTN1, ACTR3, ACVRL1, ACYP2, ADAM32, ADAM33, ADAM9, ADAMTS2, ADAMTS6, ADAMTSL4, ADCY3, ADCY9, ADGRE2, ADGRE5, ADI1,
ADRB2, AEBP1, AFAP1, AGPAT3, AGTR1, AHNAK, AHR, AHRR, AIFM2, AK1, AK5, AKT3, ALCAM, ALDH3B1, ALG13, ALG2, AMFR, AMOTL2, AMPD2, ANG, ANGPTL1, ANKH, ANKRD13A, ANKRD28, ANKRD42,
ANPEP, ANTXR1, ANTXR2, ANXA11, ANXA4, ANXA6, AP1M1, AP1S1, AP5S1, APBA1, APOL1, APOL2, APOL6, APPL2, ARF4, ARFGAP3, ARFGEF2, ARHGAP1, ARHGAP10, ARHGAP18, ARHGAP21, ARHGAP23, ARHGAP24, ARHGAP31, ARHGEF12,
ARHGEF17, ARID5B, ARL1, ARL2BP, ARL4C, ARL6IP5, ARL8B, ARMCX7P, ARSB, ARSJ, ASAP1, ASB8, ASPH, ATG2B, ATG7, ATL1, ATL3, ATP10D, ATP11B, ATP13A3, ATP2B4, ATP6AP2, ATP6V0D1, ATP6V0E1, ATP8B1,
ATP8B2, ATP9A, ATXN1, AVIL, AXL, B2M, B3GNT9, BAALC, BACE1, BACE2, BAG2, BAG3, BBOF1, BCAP29, BCL10, BCL2L2, BCL6, BCL7B, BCL7C, BDKRB1, BDNF, BECN1, BEND6, BHMT2, BICC1,
BIN3, BIRC2, BLZF1, BMERB1, BMP1, BMP2K, BMPR2, BNIP1, BNIP2, BORCS7, BRI3, BST1, BTBD6, BTBD9, C1R, C1S, CA12, CAB39L, CACNA1C, CALCOCO2, CALHM2, CALU, CAMK2N1, CAMSAP2, CANT1,
CAPN2, CAPN3, CARD6, CARS2, CASP4, CASP5, CASP7, CAST, CAV1, CAV2, CAVIN1, CBR3, CBX6, CC2D1B, CCBE1, CCDC149, CCDC7, CCDC71L, CCDC80, CCDC91, CCDC92, CCDC9B, CCN1, CCN2, CCN3,
CCPG1, CCSER2, CD109, CD151, CD164, CD248, CD274, CD302, CD44, CD47, CD59, CD63, CD68, CD99L2, CDC42EP1, CDC42EP2, CDC42EP3, CDH13, CDK17, CDKN1A, CDKN2C, CDR1, CDR2, CDYL2, CEACAM1,
CEACAM21, CEACAM3, CEACAM4, CEACAM5, CEACAM6, CEACAM7, CEBPB, CEMIP, CEP85L, CERCAM, CES2, CFAP144, CFAP144P1, CFAP36, CFAP44, CFB, CFH, CFL2, CHIC2, CHMP3, CHMP6, CHPF, CHPF2, CIAO2B, CIB1,
CITED2, CIZ1, CKAP4, CLBA1, CLCC1, CLCF1, CLDN11, CLEC11A, CLIP1, CLIP4, CLK1, CLMP, CLN5, CLTB, CMAHP, CMPK1, CNPY4, CNRIP1, CNST, CNTN3, COG1, COL12A1, COL13A1, COL15A1, COL16A1,
COL6A2, COMMD3, COMMD8, COMT, COPB2, COPG1, COPZ2, COQ10B, CORO1C, COX7A1, CPEB2, CPEB4, CPQ, CRAT, CREB3, CREB3L1, CRIM1, CROT, CRTC3, CRYAB, CRYBG3, CRYL1, CSF1, CSGALNACT2, CSPG4,
CSRP1, CST3, CTBS, CTDSP1, CTHRC1, CTIF, CTSA, CTSB, CTSD, CTSK, CTSL, CTSO, CTSS, CTSV, CTSZ, CTTN, CUEDC1, CXCL12, CYB561A3, CYB5R1, CYB5R3, CYBRD1, CYLD, CYP1B1, CYP20A1,
CYP4V2, CYTH3, DAB2, DAP, DAZAP2, DCAF6, DCBLD1, DCBLD2, DCN, DCTD, DDAH1, DEGS1, DENND3, DENND4A, DIO2, DIP2C, DKK3, DLC1, DMPK, DNAJB12, DNAJB4, DNAJC13, DNAJC3, DOCK10, DOK1,
DOP1B, DPF3, DPH1, DPP7, DPYD, DRAM1, DSEL, DST, DSTYK, DTWD1, DTX3L, DUSP1, DUSP10, DUSP14, DUSP18, DUSP5, DYNLRB1, DYNLT3, DYRK3, ECM1, EDA2R, EDEM1, EEA1, EEF1AKMT1, EFEMP1,
EFEMP2, EFR3A, EGFR, EGR3, EHBP1, EHD1, EHD2, EIF5A2, ELF1, ELF4, ELL, ELL2, ELOVL1, EMC3, EMP3, ENG, EPAS1, EPG5, EPS8, ERBIN, ERCC1, ERGIC2, ERLEC1, ETFDH, ETHE1,
EVA1A, EVA1B, EVC, EVI5L, EXOC3, EXT1, EXT2, F10, FAHD1, FAM114A1, FAM120C, FAM13B, FAM151B, FAM161B, FAM167B, FAM180A, FAM20C, FAP, FAS, FBLN5, FBN1, FBRS, FBXL3, FBXO25, FBXO32,
FBXO4, FBXW5, FCHO2, FCHSD2, FGF1, FGF5, FGF7, FGL2, FHIP2A, FHIP2B, FHL2, FICD, FITM2, FKBP10, FKBP14, FKBP9, FLACC1, FLNA, FLOT1, FLT3LG, FNIP1, FOSL1, FOSL2, FOXD1, FOXF2,
FOXL1, FRMD6, FTH1, FZD1, FZD6, GABPB2, GALNS, GALNT10, GALNT15, GALNT5, GAS6, GATA2, GBE1, GBP1, GBP2, GBP3, GHDC, GINM1, GIT2, GLIPR1, GLRB, GLRX2, GLT8D2, GLTP, GMPPA,
GNA11, GNG10, GNG11, GNG12, GNPDA2, GNPTG, GOLGA1, GOLGA2, GOLGA3, GOLGA4, GOLGA5, GOLM2, GPC1, GPNMB, GPSM1, GPX8, GRAMD2B, GREM1, GSDME, GSTM1, GSTM2, GSTM3, GSTM5, GTF2H1, GTF2IRD2,
GTF2IRD2B, GUK1, GYPA, GYPB, GYPE, H2BC13, HABP4, HCFC2, HDLBP, HEG1, HERC4, HEXA, HEXB, HFE, HGSNAT, HIC1, HIPK3, HIVEP2, HM13, HPCAL1, HPS1, HRH1, HSD3B7, HSDL2, HSPA12A,
HSPB1, HSPB6, HSPB7, HTRA1, IDUA, IER3, IER3IP1, IER5, IFI27, IFI27L1, IFI27L2, IFI35, IFI44, IFIT2, IFIT3, IFNAR1, IFT20, IGFBP4, IGFBP6, IGHE, IGIP, IHO1, IKBIP, IL10RB, IL11,
IL11RA, IL15RA, IL17RA, IL1R1, IL4R, IL6, IL6ST, IL7, IL7R, ILK, INPP1, INPP5K, IRAK3, IRAK4, IRF1, IRF9, IRS2, ISLR, ISY1, ISY1-RAB43, ITGA11, ITGB1BP1, ITGB5, ITGBL1, ITPRIPL2,
JAK1, JCAD, JCHAIN, JHY, JUNB, KANK2, KAT2B, KATNAL1, KAZALD1, KCNK2, KCNMA1, KCTD10, KCTD11, KCTD18, KCTD21, KDELR2, KDELR3, KIF13A, KIRREL1, KLF2, KLF6, KLHL21, KRCC1, KRTAP1-1, KRTAP1-3,
KRTAP1-4, KRTAP1-5, L3HYPDH, LACC1, LAMB2, LAMP1, LAMP2, LARP6, LASP1, LATS2, LAYN, LGALS1, LGALS3, LIMA1, LMNA, LMO7, LNPEP, LOX, LOXL1, LPAR1, LPCAT2, LPGAT1, LRP1, LRP10, LRRC2,
LRRFIP1, LRRK2, LTBP2, LTBP3, LTBR, LY96, LYSMD3, LYST, LZTR1, MAFF, MAFK, MAGEH1, MALAT1, MAMLD1, MAN2B2, MAP1A, MAP1LC3B, MAP1LC3B2, MAP3K2, MAP3K20, MAP3K3, MAP3K5, MAP3K6, MAP3K7CL, MAP4K5,
MAPKAPK2, MAPRE3, MARVELD1, MBD2, MBNL1, MBNL2, MBOAT2, MCFD2, MDFIC, ME3, MECP2, MED10, MED8, MEDAG, MEF2D, MFSD1, MGAT1, MGAT2, MGAT4B, MGLL, MICA, MICAL2, MICB, MICOS10-NBL1, MIDEAS,
MIGA1, MIR22HG, MMP1, MMP14, MMP19, MMP2, MOB3A, MOCS2, MOK, MORC4, MOXD1, MPC1, MPP4, MR1, MRAS, MRC2, MRGPRF, MSANTD3, MSC, MSRA, MSRB3, MT1X, MT2A, MTDH, MTF1,
MTSS2, MUC1, MUL1, MVP, MXD4, MXRA7, MYADM, MYBL1, MYH9, MYO1B, MYO1C, MYO5A, MYOF, NAAA, NAALADL2, NAB2, NABP1, NAGK, NAPA, NAV1, NAV3, NBEAL1, NBL1, NDEL1, NDST1,
NEDD4, NEK11, NEK7, NENF, NEXN, NF2, NFATC2, NFE2L2, NFIC, NFIL3, NFIX, NFKB1, NIBAN2, NIN, NIPAL2, NIPAL3, NLRC5, NLRP1, NMI, NMNAT1, NMRK1, NMT2, NNMT, NPAS2, NPR2,
NPR3, NPTN, NR1D1, NR1D2, NR1H2, NR3C1, NRG1, NRP1, NSMAF, NSRP1, NT5E, NTAN1, NTF3, NTM, NTN4, NUCB2, NUPR1, OPTN, ORAI2, OSBPL3, OSBPL5, OSMR, OSR1, OSTF1, P3H3,
P4HA2, P4HA3, PACS1, PALM2AKAP2, PAM, PAMR1, PARD3B, PARP10, PARP3, PARP9, PARVA, PBLD, PCGF5, PCYT1A, PDCD1LG2, PDE4DIP, PDE7B, PDE8A, PDGFRA, PDGFRB, PDLIM4, PDP1, PDXK, PDZD11, PEA15,
PEAK1, PENK, PHC3, PHETA2, PHEX, PHF11, PHKG1, PHLDA2, PHLDA3, PHLDB1, PHTF2, PI4KB, PIEZO1, PIGG, PIGM, PINK1, PITRM1, PIWIL4, PKD2, PKIG, PLA2G15, PLA2R1, PLAGL1, PLBD2, PLCD3,
PLEC, PLEKHA2, PLEKHA4, PLEKHF1, PLEKHG4, PLEKHM1, PLIN3, PLK3, PLP2, PLPP3, PLPPR2, PLSCR3, PLSCR4, PLXNA3, PML, PMM1, PNPLA2, PNPLA8, PODN, POFUT4, POGLUT3, POLH, POLK, POPDC1, POPDC3,
POSTN, PPARA, PPARD, PPM1F, PPP1R11, PPP1R12A, PPP1R15A, PPP1R18, PPP2R3A, PPP2R5B, PPP3CB, PRDM8, PRELP, PRKAA1, PRKACA, PRKAG2, PRKCA, PRKCE, PRKD1, PRNP, PRR16, PRRX1, PRXL2C, PSG1, PSG3,
PSG4, PSG6, PSG7, PSG8, PSG9, PSMB8, PSMB9, PTGER2, PTGES, PTGFR, PTGIR, PTGIS, PTGS1, PTGS2, PTPN21, PTX3, PURA, PXDC1, PXK, PYROXD1, QSOX1, RAB11FIP5, RAB22A, RAB23, RAB2A,
RAB32, RAB3GAP1, RAB7A, RABGEF1, RAC1, RAP1A, RASA3, RASA4, RASA4B, RBCK1, RCAN1, RCN1, RCN3, RECK, RECQL, REEP3, REEP5, RELA, RER1, RETREG2, REV3L, REXO2, RFTN1, RFX2, RFX8,
RGMB, RGS10, RGS4, RHOC, RHOG, RILPL1, RIN1, RIPK1, RMDN2, RNASEL, RND3, RNF103, RNF103-CHMP3, RNF11, RNF115, RNF149, RNF6, RNH1, ROCK2, RP2, RPS27L, RPS6KA2, RPS6KA3, RPS6KA4, RRAD,
RRAGA, RRAGC, RRAS, RRBP1, RSU1, RTL6, RTL8A, RTL8B, RTL8C, RTN4, RUBCN, RUFY2, RUNX1, RUNX2, RUSC2, RXRB, S100A13, S100A16, S100A3, S1PR1, SAMD4A, SAMD9L, SAMTOR, SAR1A, SAR1B,
SARM1, SBDS, SBNO2, SCAMP2, SCAMP3, SCARA3, SCARB2, SCARF2, SCCPDH, SCP2, SDC4, SDCCAG8, SDF4, SEC14L2, SEC22B, SEC23A, SEC24D, SEC31A, SEC61A1, SEC62, SECTM1, SEL1L, SELENOS, SEMA3C, SERINC1,
SERPINB6, SERPINB7, SERPINB8, SERPINE1, SERTAD1, SERTAD2, SETD7, SFXN3, SGCB, SGCD, SGCE, SGIP1, SGK1, SGSH, SH3BP4, SH3GLB1, SH3KBP1, SH3PXD2A, SHISA4, SHOC2, SIL1, SIRPA, SIRT2, SLAIN2, SLC12A4,
SLC16A7, SLC20A1, SLC22A4, SLC25A25, SLC25A32, SLC25A43, SLC25A45, SLC25A51, SLC25A52, SLC2A10, SLC30A1, SLC30A7, SLC31A2, SLC35B2, SLC35B3, SLC35C1, SLC35E1, SLC35F5, SLC39A13, SLC41A2, SLC43A3, SLC46A3, SLC4A4, SLC61A1, SLC8A1,
SLC9A9, SLC9D1, SLFN11, SLFN12, SLFN12L, SLFN13, SLIT2, SMAD9, SMARCD3, SMPD1, SMTN, SMURF2, SNAI2, SNAP29, SNED1, SNTB2, SNX18, SNX19, SNX29, SNX29P2, SNX3, SNX33, SNX9, SOAT1, SOCS3,
SOCS5, SOD3, SORBS3, SP100, SP110, SP140, SP140L, SPATA18, SPIRE1, SPOCD1, SPPL2A, SPTLC2, SPTY2D1, SQOR, SQSTM1, SRGAP1, SRGN, SRPRA, SRPX, SSH1, SSPN, SSR2, ST3GAL1, ST3GAL4, ST6GALNAC6,
STAG1, STAM2, STAMBPL1, STARD13, STAT1, STAT6, STC2, STING1, STK17B, STOM, STOML1, STX12, STX2, STX4, STX5, STXBP5, SUMF1, SURF4, SUSD1, SUSD6, SYDE1, SYNC, SYNE1, SYNE3, SYNJ1,
SYTL3, SZRD1, TACC1, TAGLN2, TANC2, TANGO2, TANK, TAOK3, TAPBPL, TBC1D19, TBC1D2, TBC1D20, TBC1D25, TBC1D2B, TBC1D8B, TBC1D9, TBL2, TBX3, TBX5, TCEA3, TCEAL1, TCEAL9, TCIRG1, TCP11L1, TCTN1,
TESK1, TEX2, TEX261, TEX264, TFE3, TGFB1I1, TGFBR2, TGFBR3, TGOLN2, THBS1, THBS2, THRA, THSD1, TICAM2, TIMP1, TIMP2, TIMP3, TINF2, TIPARP, TIPE3, TK2, TLN1, TM9SF1, TMBIM1, TMBIM4,
TMCO1, TMCO4, TMED3, TMED5, TMEM115, TMEM117, TMEM119, TMEM120A, TMEM127, TMEM165, TMEM167B, TMEM171, TMEM175, TMEM184B, TMEM204, TMEM214, TMEM222, TMEM263, TMEM267, TMEM43, TMEM50B, TMEM71, TMEM9B, TMF1, TMOD2,
TMPRSS11E, TMSB10, TMX3, TMX4, TNFAIP6, TNFRSF10A, TNFRSF10B, TNFRSF10C, TNFRSF10D, TNFRSF11B, TNFRSF14, TNFRSF1A, TNRC18, TNS1, TNS2, TNXA, TNXB, TOLLIP, TOM1, TOM1L2, TOR1A, TOR1AIP1, TOR1AIP2, TPD52L2, TPM2,
TPM4, TPRG1L, TRADD, TRAM1, TRAM2, TRIM25, TRIM32, TRIM38, TRIM8, TRIO, TRNP1, TRPC2, TRPV2, TSC22D2, TSHZ3, TSPAN4, TSPO, TSPYL2, TTLL11, TTLL3, TWF1, TWIST1, TWSG1, TXLNA, TXNDC11,
TXNDC15, TXNRD1, TXNRD3, UBA7, UBE2A, UBE2B, UBE2Q2, UBR3, UBXN6, UFM1, UGCG, UHMK1, URGCP, USE1, USP15, USP47, VAMP3, VAMP5, VASN, VDR, VEGFC, VGLL3, VIM, VKORC1, VPS26B,
VSIR, VSTM4, VTI1A, VXN, WASHC3, WDR1, WDR13, WDR45, WHAMM, WIPF2, WNT5A, WSB2, XAF1, YIF1A, YIPF5, ZBTB1, ZBTB20, ZBTB38, ZBTB4, ZBTB41, ZBTB47, ZBTB7A, ZCCHC24, ZDHHC1, ZDHHC7,
ZEB1, ZFHX3, ZFHX4, ZFP36, ZFP36L1, ZFPM2, ZFX, ZHX1, ZHX3, ZMPSTE24, ZMYND11, ZNF25, ZNF275, ZNF407, ZNF410, ZNF654, ZNF800, ZNFX1, ZYX

Study: GSE21348
